Organism: Homo sapiens
Source: Harmonizome dataset CMAP Signatures of Differentially Expressed Genes for Small Molecules
Set type: small molecule perturbation
Association: gene-small molecule associations by differential expression of gene following small molecule perturbation
Measurement: gene expression by microarray

Increased expression (100):
- LAMP3 (lysosome associated membrane protein 3)
- VAV2 (vav guanine nucleotide exchange factor 2)
- CEP164 (centrosomal protein 164)
- APOC1 (apolipoprotein C1)
- PVR (PVR cell adhesion molecule)
- ACADS (acyl-CoA dehydrogenase short chain)
- CADM4 (cell adhesion molecule 4)
- EPHB2 (EPH receptor B2)
- ELOVL2 (ELOVL fatty acid elongase 2)
- C1orf54 (chromosome 1 open reading frame 54)
- ZNF286A (zinc finger protein 286A)
- ARHGAP26 (Rho GTPase activating protein 26)
- KIF1C (kinesin family member 1C)
- COL11A2 (collagen type XI alpha 2 chain)
- RETN (resistin)
- ZNF646 (zinc finger protein 646)
- CCDC81 (coiled-coil domain containing 81)
- NR6A1 (nuclear receptor subfamily 6 group A member 1)
- IL1RAPL2 (interleukin 1 receptor accessory protein like 2)
- MTAP (methylthioadenosine phosphorylase)
- SIRT5 (sirtuin 5)
- SIAH1 (siah E3 ubiquitin protein ligase 1)
- GRM1 (glutamate metabotropic receptor 1)
- PLLP (plasmolipin)
- ZER1 (zyg-11 related cell cycle regulator)
- VAMP2 (vesicle associated membrane protein 2)
- GNG7 (G protein subunit gamma 7)
- G3BP1 (G3BP stress granule assembly factor 1)
- PCBP3 (poly(rC) binding protein 3)
- FSTL1 (follistatin like 1)
- SLC8B1 (solute carrier family 8 member B1)
- H2AC14 (H2A clustered histone 14)
- EPM2A (EPM2A glucan phosphatase, laforin)
- MYL4 (myosin light chain 4)
- TTPA (alpha tocopherol transfer protein)
- HAP1 (huntingtin associated protein 1)
- FADS2 (fatty acid desaturase 2)
- ZBTB7A (zinc finger and BTB domain containing 7A)
- COPE (coat protein complex I subunit epsilon)
- PTGER2 (prostaglandin E receptor 2)
- CA4 (carbonic anhydrase 4)
- SFTPB (surfactant protein B)
- NFKBIB (NFKB inhibitor beta)
- RIMS3 (regulating synaptic membrane exocytosis 3)
- COL1A1 (collagen type I alpha 1 chain)
- VPS37A (VPS37A subunit of ESCRT-I)
- LTBP4 (latent transforming growth factor beta binding protein 4)
- NEURL1 (neuralized E3 ubiquitin protein ligase 1)
- ETV1 (ETS variant transcription factor 1)
- LAMC2 (laminin subunit gamma 2)
- PAICS (phosphoribosylaminoimidazole carboxylase and phosphoribosylaminoimidazolesuccinocarboxamide synthase)
- L3MBTL1 (L3MBTL histone methyl-lysine binding protein 1)
- DMPK (DM1 protein kinase)
- DGCR8 (DGCR8 microprocessor complex subunit)
- SH2D3A (SH2 domain containing 3A)
- ZNF589 (zinc finger protein 589)
- H3C6 (H3 clustered histone 6)
- BACH1 (BTB domain and CNC homolog 1)
- NR2E3 (nuclear receptor subfamily 2 group E member 3)
- IQSEC2 (IQ motif and Sec7 domain ArfGEF 2)
- ARR3 (arrestin 3)
- ODAD2 (outer dynein arm docking complex subunit 2)
- TAF1C (TATA-box binding protein associated factor, RNA polymerase I subunit C)
- ZNF804A (zinc finger protein 804A)
- PIDD1 (p53-induced death domain protein 1)
- GPER1 (G protein-coupled estrogen receptor 1)
- NME5 (NME/NM23 family member 5)
- KREMEN2 (kringle containing transmembrane protein 2)
- TPM3 (tropomyosin 3)
- CES3 (carboxylesterase 3)
- NOL10 (nucleolar protein 10)
- RNF17 (ring finger protein 17)
- RNF39 (ring finger protein 39)
- ZCCHC24 (zinc finger CCHC-type containing 24)
- CRH (corticotropin releasing hormone)
- COL5A2 (collagen type V alpha 2 chain)
- CD6 (CD6 molecule)
- VHL (von Hippel-Lindau tumor suppressor)
- GRB7 (growth factor receptor bound protein 7)
- SCHIP1 (schwannomin interacting protein 1)
- PRDM2 (PR/SET domain 2)
- NSD3 (nuclear receptor binding SET domain protein 3)
- ATPAF2 (ATP synthase mitochondrial F1 complex assembly factor 2)
- LRP2 (LDL receptor related protein 2)
- TRIM36 (tripartite motif containing 36)
- STMN1 (stathmin 1)
- MMP3 (matrix metallopeptidase 3)
- COL4A2 (collagen type IV alpha 2 chain)
- PCDHA5 (protocadherin alpha 5)
- PRF1 (perforin 1)
- BLVRA (biliverdin reductase A)
- ZBED4 (zinc finger BED-type containing 4)
- SAMD9 (sterile alpha motif domain containing 9)
- OPTN (optineurin)
- YIPF2 (Yip1 domain family member 2)
- HS3ST3A1 (heparan sulfate-glucosamine 3-sulfotransferase 3A1)
- MED31 (mediator complex subunit 31)
- HDAC5 (histone deacetylase 5)
- GLS (glutaminase)
- TBL1Y (transducin beta like 1 Y-linked)

Decreased expression (98):
AAR2 ABHD18 ALS2CL ARID3B BAK1 BCAS4 BCL9 BCOR BFSP1 CAPG CAPRIN2 CBX7 CCDC92 CCNE1 CHKB CISH CPTP CYP2J2 DNALI1 DOCK1 DSCAM DYRK3 EDC4 EEF2KMT ERF
F3 FANCE FBXO31 FBXW7 FGD1 FHIP2B FRAT1 GABRB2 GLB1L2 GPATCH3 GPR87 GSTCD HTR1E HTRA1 KLF3 LRCH1 LRIG1 LZTS3 MAP3K14 MAPKBP1 MINDY3 MITF MUL1 NCALD NDUFAF7
NPFFR1 NPY5R OAS3 ONECUT2 PACS1 PANK4 PARP12 PCDHA9 PHLPP1 PILRB PIM1 PLD2 RAB11FIP5 RAI14 RHBDF2 RNASEL RNF126P1 RNF43 RPL23AP32 SAYSD1 SCN1B SERPINF1 SFT2D2 SLC12A8 SLC26A2
SLC26A6 SLC41A3 SLC9A1 SLC9A2 SMG1 STARD13 STX1A SYCP2 TIMM22 TNFSF13 TPCN1 TTC23 USP6NL ZBTB44 ZBTB48 ZDHHC18 ZNF16 ZNF211 ZNF34 ZNF428 ZNF639 ZNF767P ZSCAN26

Gene list: atropine-2761
